Organism: Homo sapiens
Source: Harmonizome dataset LINCS L1000 CMAP Chemical Perturbation Consensus Signatures
Set type: small molecule perturbation
Association: gene-small molecule associations by differential expression of gene following small molecule perturbation
Measurement: gene expression by L1000 assay

Increased expression (206):
TRAF6, RNPS1, MORC3, NOVA1, EDEM3, ZNF410, RSBN1, TRIM23, ATP8B4, CTSG, GPATCH2L, G3BP2, ZNF292, SLC15A2, TRAPPC11, DDIT3, EAF2, PPP4R2, PHF21A, ATG14, SCPEP1, SNX16, PIK3C2G, CLDN8, HNRNPH2,
FGF12, SIKE1, ZBTB3, PCF11, FAM117A, SEC22A, RAF1, ABCD4, SLC16A7, CDC27, LTN1, ETFDH, CCDC186, UBE2D3, MINPP1, LRP2BP, TIPRL, MOSPD1, CCDC121, AZU1, ZNF223, KDM6A, NANOG, FBXO28, HIPK3,
SNX3, ATG2B, ARMCX1, ZNF263, GOLGA8H, FEM1B, WRN, ALDH6A1, PUM2, TTI2, ZNF484, SOS2, TUBAL3, FYB1, TGFBR1, MAX, E2F6, RPS4X, P2RY1, TRIM52, ZNF480, ZNF254, SMG8, NGDN, TPP1,
SCG5, PTN, SMAD5, MBTPS1, ATP6V1E1, DBT, CBLL1, RNASE3, NAP1L2, LRRC8B, PSEN1, ADNP2, ARL4A, PIKFYVE, CDC40, RMC1, EHHADH, NUMB, ERO1B, ZNF10, CEP70, ZNF345, TBC1D15, SIGLEC6, HAUS6,
PKDREJ, ZNF143, FAM204A, LAMTOR3, SIRT1, ARL6IP1, ALKBH1, NXT2, BANP, TIPARP, YTHDF3, LIN28A, QSOX1, FOXO4, EXOC6B, SUMO1, DNAJB14, SETX, ZNF227, ATP4B, MGST2, SLC9A2, C1orf115, CASC3, SCAPER,
UBE2W, ALB, MTM1, GPBP1L1, SETMAR, ZBTB6, ZFAND6, RPS27, VIPAS39, PRRC1, GAN, KLHL2, TSPAN2, ZNF394, ZKSCAN5, HSPA13, MED21, CLK4, OSTM1, SEC61G, ERLIN2, SPINK2, ZNF248, ZFX, DCX,
TMEM50B, ERCC6L, IST1, PIK3C3, LINC02249, PLEKHB2, ZCCHC10, SYK, SATB1, FBXO34, RBM12B, VASH2, YPEL5, CXCL12, SUCO, RP2, CEP15, CPEB3, SH3BGRL, SUPT7L, HSD17B2, PAPOLA, THUMPD1, STXBP3, SELPLG,
RNASE2, GTF2E2, TRIP4, ITGAL, CTBS, FBXO3, INHBE, REG3A, GOLPH3L, PRKAB2, NR5A2, WDR37, LY96, ACAD8, MANBA, ZNF571, NR3C2, ELANE, KAT2B, BBS9, NFASC, PIGN, LINS1, SARAF, ANKMY2,
ATG4A, SHOC2, FIP1L1, NCF4, TOPORS, ATP5MJ

Decreased expression (208):
MFAP2, ZFHX3, GALNT2, TGM2, GPRC5A, TEX28, OVOL1, SFTPA2, EVPL, PRSS22, OTOF, LRRC32, ATIC, MUC5B, INO80D, MATN1, VWA8, PTPRU, TRAM2, SLC22A7, BLMH, CHAD, AQP5, LARP1, KPNB1,
TRIP10, TGFBI, BAG1, HDAC11, PRB1, PMEPA1, SEMA3B, LPO, SLPI, LMX1B, LILRB3, PRB3, NTM, SFTPC, ITPR3, CTDSPL, AXL, SRPX2, MAL, MSLN, COL10A1, HNF1B, MELTF, PRB4, ATF6B,
ALPP, ZDHHC24, SIGMAR1, TAF6L, SFTPB, DNAAF11, DTX2, SERPINA1, OLFML2B, NECAB3, IGF1R, GRAP2, IER3, SEPTIN8, DDX21, CD151, ENTPD6, FRMD1, PITX1, CROCC, BMP15, SLC6A6, TBC1D2, CEACAM5, WDR4,
FSTL3, PAOX, PACSIN3, ASAP1, SHOX, OLA1, PSMC3, ELF3, OXT, SLC17A9, PTGIR, SERPINE1, GRM4, LEF1, TCF3, TSPAN1, ASF1B, TEX13B, HTR3B, SFTPD, PTPRCAP, JPT2, MRPS18A, TUBB2A, ADGRE5,
GPR4, TRPV4, LIMK1, CEP250, PKP3, PGLYRP4, B3GNT3, LBR, SLC28A1, RFX2, ELN, CASR, RPL14, CLCF1, GADD45B, FUT6, HCG9, SIT1, PRPF31, MUC4, GALK1, G6PC3, MRAS, ATP10A, FN1,
PPARG, CLIC1, NOTCH3, DBN1, EFNA2, RAI14, FBXW10B, BIN1, AMHR2, MUC1, DBNDD1, KLC2, SEMA3G, FASTKD4, CRH, PTGES2, ID1, AGER, CHRNB2, ZNF536, MBL1P, SFN, DLX6, CYP2D7, DLEC1,
EDN1, OSBPL10, TINAGL1, SPRR2B, SNED1, EPS8L2, ARHGEF16, TCIM, DUSP14, ADRA2C, PLD2, AP2B1, COL11A2, PEAK1, FHL2, RNF208, CNTFR, SLC6A4, BATF3, TNFRSF10C, KRT7, NLE1, NKX3-1, IHH, PDE6G,
STX10, CHRM5, DOC2B, KIF1C, TRH, PDLIM1, ECH1, DNM1, ELOVL5, CCDC102B, DCTPP1, COL18A1, TLX1, LRRC41, SYDE1, CLMN, LILRB1, CCL18, GOT2, SLC19A1, DNAAF8, ASMTL-AS1, PLCG1, WNT11, MAPK13,
LIPE, FXYD3, ITPKC, KHDRBS1, LSR, GFRA3, PAFAH1B3, DHRS12

Gene list: BRD-K47783463
